Gene set: CPC015 A375 6H-gw 1929-10.0
Species: Homo sapiens
Database: Enrichr library LINCS L1000 Chem Pert
Set type: genes differentially expressed after treatment with a drug or compound
Resource: https://clue.io/

Up-regulated or higher (37):
- NPRL3 (NPR3 like, GATOR1 complex subunit)
- INF2 (inverted formin 2)
- CAPRIN1 (cell cycle associated protein 1)
- FOLH1 (folate hydrolase 1)
- PPP1R17 (protein phosphatase 1 regulatory subunit 17)
- DUSP4 (dual specificity phosphatase 4)
- BBX (BBX high mobility group box domain containing)
- PSMB10 (proteasome 20S subunit beta 10)
- CCDC181 (coiled-coil domain containing 181)
- HAVCR1 (hepatitis A virus cellular receptor 1)
- RPP38 (ribonuclease P/MRP subunit p38)
- CPA2 (carboxypeptidase A2)
- TIMM9 (translocase of inner mitochondrial membrane 9)
- DYNC1LI2 (dynein cytoplasmic 1 light intermediate chain 2)
- TMEM109 (transmembrane protein 109)
- CEP164 (centrosomal protein 164)
- CD320 (CD320 molecule)
- HLF (HLF transcription factor, PAR bZIP family member)
- CLDN7 (claudin 7)
- ALPK1 (alpha kinase 1)
- POLD4 (DNA polymerase delta 4, accessory subunit)
- ATP5MJ (ATP synthase membrane subunit j)
- DTNA (dystrobrevin alpha)
- CYP3A43 (cytochrome P450 family 3 subfamily A member 43)
- FAM162A (family with sequence similarity 162 member A)
- CEP97 (centrosomal protein 97)
- CUL5 (cullin 5)
- ELAC2 (elaC ribonuclease Z 2)
- PHKB (phosphorylase kinase regulatory subunit beta)
- CEP83 (centrosomal protein 83)
- ANPEP (alanyl aminopeptidase, membrane)
- BBIP1 (BBSome interacting protein 1)
- GGCX (gamma-glutamyl carboxylase)
- CYP2A7 (cytochrome P450 family 2 subfamily A member 7)
- CSTF2T (cleavage stimulation factor subunit 2 tau variant)
- FEV (FEV transcription factor, ETS family member)
- CALCRL (calcitonin receptor like receptor)

Down-regulated or lower (46):
DKFZP434A062 NR2E3 AK2 ATG4A CCL5 GRHPR POU3F2 PRCP CDV3 RAP1GAP USP22 BTF3P11 COCH CCDC59 EHMT1 ASGR2 ITSN1 KDM4C ITPK1 MELK H2BC8 CIB2 COL4A3 BATF IL17RC
TMT1A NR0B1 ACO2 HSPH1 ARHGEF16 KAZALD1 ERLIN1 DCAF6 CACYBP ESRRG DRD1 TADA3 RFX1 CAP2 RREB1 C11orf71 ERAP1 NMT1 KIF14 AKT1 DSG2
